Organism: Homo sapiens
Source: Harmonizome dataset Tahoe Therapeutics Tahoe 100M Perturbation Atlas
Set type: drug perturbation
Association: gene-drug perturbation associations by differential expression of gene following drug perturbation
Measurement: gene expression by RNA-seq

Increased expression (100):
- LOC112694756 (uncharaterized LOC112694756)
- KRT8 (keratin 8)
- EEF2 (eukaryotic translation elongation factor 2)
- KRT18 (keratin 18)
- PLEC (plectin)
- RAD51B (RAD51 paralog B)
- HNRNPA1 (heterogeneous nuclear ribonucleoprotein A1)
- ZNF292 (zinc finger protein 292)
- TXNRD1 (thioredoxin reductase 1)
- NQO1 (NAD(P)H quinone dehydrogenase 1)
- RPLP1 (ribosomal protein lateral stalk subunit P1)
- RPL35A (ribosomal protein L35a)
- HNRNPD (heterogeneous nuclear ribonucleoprotein D)
- EIF1 (eukaryotic translation initiation factor 1)
- RPL23 (ribosomal protein L23)
- NUMA1 (nuclear mitotic apparatus protein 1)
- YBX1 (Y-box binding protein 1)
- MLEC (malectin)
- RPL4 (ribosomal protein L4)
- SND1 (staphylococcal nuclease and tudor domain containing 1)
- SRRM2 (serine/arginine repetitive matrix 2)
- EEF1A1 (eukaryotic translation elongation factor 1 alpha 1)
- SLC2A1 (solute carrier family 2 member 1)
- HSPA5 (heat shock protein family A (Hsp70) member 5)
- EIF4H (eukaryotic translation initiation factor 4H)
- PRELID2 (PRELI domain containing 2)
- RPLP0 (ribosomal protein lateral stalk subunit P0)
- DDIT4 (DNA damage inducible transcript 4)
- EIF4A1 (eukaryotic translation initiation factor 4A1)
- TAF15 (TATA-box binding protein associated factor 15)
- RPL37 (ribosomal protein L37)
- GOLGA3 (golgin A3)
- RPL3 (ribosomal protein L3)
- CALR (calreticulin)
- YWHAE (tyrosine 3-monooxygenase/tryptophan 5-monooxygenase activation protein epsilon)
- DDX39B (DExD-box helicase 39B)
- AGAP1 (ArfGAP with GTPase domain, ankyrin repeat and PH domain 1)
- EGLN1 (egl-9 family hypoxia inducible factor 1)
- SEPTIN2 (septin 2)
- RPL26 (ribosomal protein L26)
- TMSB10 (thymosin beta 10)
- HSP90AB1 (heat shock protein 90 alpha family class B member 1)
- GANAB (glucosidase II alpha subunit)
- HYOU1 (hypoxia up-regulated 1)
- LASP1 (LIM and SH3 protein 1)
- PCNT (pericentrin)
- UBR4 (ubiquitin protein ligase E3 component n-recognin 4)
- LENG8 (leukocyte receptor cluster member 8)
- FTL (ferritin light chain)
- FHIP1A (FHF complex subunit HOOK interacting protein 1A)
- PPP1R15A (protein phosphatase 1 regulatory subunit 15A)
- TOMM20 (translocase of outer mitochondrial membrane 20)
- PMM2 (phosphomannomutase 2)
- PFKFB3 (6-phosphofructo-2-kinase/fructose-2,6-biphosphatase 3)
- ANKRD11 (ankyrin repeat domain 11)
- TBC1D22A (TBC1 domain family member 22A)
- MYH9 (myosin heavy chain 9)
- SAMD4A (sterile alpha motif domain containing 4A)
- INSIG2 (insulin induced gene 2)
- SEC61A1 (SEC61 translocon subunit alpha 1)
- USP9X (ubiquitin specific peptidase 9 X-linked)
- HSPA9 (heat shock protein family A (Hsp70) member 9)
- SREBF2 (sterol regulatory element binding transcription factor 2)
- SEMA3B (semaphorin 3B)
- NONO (non-POU domain containing octamer binding)
- FNDC3B (fibronectin type III domain containing 3B)
- COPB2 (coat protein complex I subunit beta 2)
- RPS4X (ribosomal protein S4 X-linked)
- KAZN (kazrin, periplakin interacting protein)
- HNRNPH1 (heterogeneous nuclear ribonucleoprotein H1)
- FAM117B (family with sequence similarity 117 member B)
- HSPD1 (heat shock protein family D (Hsp60) member 1)
- RAD23B (RAD23 nucleotide excision repair protein B)
- ERO1A (endoplasmic reticulum oxidoreductase 1 alpha)
- DDB1 (damage specific DNA binding protein 1)
- MORF4L1 (mortality factor 4 like 1)
- KHNYN (KH and NYN domain containing)
- RPL8 (ribosomal protein L8)
- RPS9 (ribosomal protein S9)
- RERE (arginine-glutamic acid dipeptide repeats)
- CSDE1 (cold shock domain containing E1)
- RNMT (RNA guanine-7 methyltransferase)
- MED15 (mediator complex subunit 15)
- WDR45B (WD repeat domain 45B)
- MINK1 (misshapen like kinase 1)
- PGK1 (phosphoglycerate kinase 1)
- APOL2 (apolipoprotein L2)
- SF1 (splicing factor 1)
- PLXNA3 (plexin A3)
- ZNF516 (zinc finger protein 516)
- MTHFD2 (methylenetetrahydrofolate dehydrogenase (NADP+ dependent) 2, methenyltetrahydrofolate cyclohydrolase)
- NFXL1 (nuclear transcription factor, X-box binding like 1)
- FUS (FUS DNA/RNA binding protein)
- GRB10 (growth factor receptor bound protein 10)
- CTDSP2 (CTD small phosphatase 2)
- OBSCN (obscurin, cytoskeletal calmodulin and titin-interacting RhoGEF)
- HDLBP (high density lipoprotein binding protein)
- CNOT12 (CCR4-NOT transcription complex subunit 12)
- RPS19 (ribosomal protein S19)
- RAB6A (RAB6A, member RAS oncogene family)

Decreased expression (100):
GAPDH, AHNAK, PATJ, NDRG1, ERRFI1, INTS6, ITGA2, PKM, VCL, HSP90AA1, SLC2A3, NFAT5, RPS2, MCL1, POTEF, ZSWIM6, CLTC, ASPH, SLC38A2, SERINC5, CDCP1, P4HA1, TPM4, VMP1, PAPOLA,
SERPINB1, DSG2, SP100, SCD, ANKHD1, GOLGB1, GBE1, APLP2, EIF4G2, SPTBN1, MKI67, JMJD1C, PLOD2, EGR1, COPB1, BNIP3L, AGO3, TRIP12, SNX14, SLCO1B3, YWHAZ, DSCAM, CRK, ARID4B, UGDH,
LRRC23, PHLDA1, GLG1, AP3B1, WASF2, ERC2, CD55, CEMIP2, ITGB1, DSPP, MYOF, SLCO1B3-SLCO1B7, LRPPRC, ANKRD17, RAB10, RCOR1, MYO9A, GPHN, TASOR2, PARD6B, CUX1, SOS1, KDM2A, ARRDC4, DCBLD2,
PLAUR, SLC5A3, GPRC5A, SRSF4, TGFB1, SIPA1L1, DENND4C, ERBIN, UTRN, MAGI3, PERP, RTN3, NIPBL, RHPN2, CENPF, USP53, NCKAP1, ANXA3, KLF6, NKTR, DLC1, RIC1, DIAPH2, WAC, POLR2A

Gene list: Fumaric acid_HCT15
Fumaric acid perturbation in HCT15 cell line (Tahoe Therapeutics)
